CPC006 NCIH596 6H-teniposide-1.25
Homo sapiens, Enrichr library LINCS L1000 Chem Pert

Set type: genes differentially expressed after treatment with a drug or compound
Resource: https://clue.io/

Up-regulated or higher (135):
ADCYAP1, CREB3L1, EN1, DDB2, TAF4, ZNF83, ARHGAP33, NRG1, CAB39, CDC27, SYK, UBQLN2, NR1H2, ABLIM1, CD44, CARMIL1, PRDM2, CA14, CYP2J2, BCLAF1, PHKB, FZD3, DGCR11, ZNF821, AMDHD2,
AAGAB, KCNK7, ATP2B3, DPM2, PTPRF, NXT1, TJP1, ZNF287, KAZALD1, AQP1, MARS1, EI24, UTP14A, HNF4G, STOML2, KRT10, CFH, IDH1, LAP3, ASB4, ABCA5, PPP6R1, KDM4A, ARL6IP1, ENC1,
DGCR6L, CREBBP, ADAMTS7, GDF10, P4HTM, ERAP1, H2BC8, CD4, STXBP1, HYMAI, ARL4A, JPT2, TGFBR1, GAPVD1, ELAVL2, KAT8, GYS1, ADH5, HDAC6, KBTBD2, CCDC177, CLN8, NR3C1, IPO7, CACNG5,
NPM1, GNL3L, SH3BP5, CCHCR1, COPZ1, GREM2, DDX31, CACNG4, KIF18B, NOX5, UBE2C, BAG4, PRCP, C11orf71, ITM2B, FOXC2, CCR9, FAM149B1, JAG1, NOX4, ATP11A, EMC7, ARSD, ATP2B1, ARPC2,
CD40, BIN3, NUP214, LSM14A, DDB1, ATG9A, RAD50, ANKRA2, CHD8, HUNK, CMAS, ATXN10, CLDN7, CCL25, CCDC59, CALU, HNRNPH2, DYRK1B, BAZ2A, CCKBR, HEMK1, TAF1A, CREBZF, CERS4, HSPA13,
TBC1D1, BTN2A2, AP2S1, MAP7D1, HOMER2, ARHGAP35, APOE, ARID5B, NVL, ADAM10

Down-regulated or lower (49):
- ACAA1 (acetyl-CoA acyltransferase 1)
- KANSL1L (KAT8 regulatory NSL complex subunit 1 like)
- IGHM (immunoglobulin heavy constant mu)
- MSH6 (mutS homolog 6)
- CRIM1 (cysteine rich transmembrane BMP regulator 1)
- AP3S2 (adaptor related protein complex 3 subunit sigma 2)
- GFI1B (growth factor independent 1B transcriptional repressor)
- C2orf68 (chromosome 2 open reading frame 68)
- TFDP1 (transcription factor Dp-1)
- DAXX (death domain associated protein)
- CDC14B (cell division cycle 14B)
- AMZ2 (archaelysin family metallopeptidase 2)
- DCAF8 (DDB1 and CUL4 associated factor 8)
- SLC38A6 (solute carrier family 38 member 6)
- RECK (reversion inducing cysteine rich protein with kazal motifs)
- CRK (CRK proto-oncogene, adaptor protein)
- ADRA1A (adrenoceptor alpha 1A)
- CCT8L2 (chaperonin containing TCP1 subunit 8 like 2)
- DEGS1 (delta 4-desaturase, sphingolipid 1)
- CEND1 (cell cycle exit and neuronal differentiation 1)
- ASB1 (ankyrin repeat and SOCS box containing 1)
- HBS1L (HBS1 like translational GTPase)
- CD33 (CD33 molecule)
- CEACAM3 (CEA cell adhesion molecule 3)
- ASF1A (anti-silencing function 1A histone chaperone)
- UBE3C (ubiquitin protein ligase E3C)
- AOAH (acyloxyacyl hydrolase)
- DLGAP4 (DLG associated protein 4)
- CD47 (CD47 molecule)
- AMT (aminomethyltransferase)
- BCKDK (branched chain keto acid dehydrogenase kinase)
- HCG4 (HLA complex group 4)
- NGRN (neugrin, neurite outgrowth associated)
- CCL19 (C-C motif chemokine ligand 19)
- GPATCH3 (G-patch domain containing 3)
- GABRR2 (gamma-aminobutyric acid type A receptor subunit rho2)
- FUBP1 (far upstream element binding protein 1)
- CDC14A (cell division cycle 14A)
- PTK2B (protein tyrosine kinase 2 beta)
- CRISP3 (cysteine rich secretory protein 3)
- AKR7A3 (aldo-keto reductase family 7 member A3)
- STAT5B (signal transducer and activator of transcription 5B)
- EIF4G1 (eukaryotic translation initiation factor 4 gamma 1)
- ATP5MG (ATP synthase membrane subunit g)
- BCL10 (BCL10 immune signaling adaptor)
- MELK (maternal embryonic leucine zipper kinase)
- CEP135 (centrosomal protein 135)
- FPGS (folylpolyglutamate synthase)
- MYL9 (myosin light chain 9)
